CPC014 MCF7 6H-BRD-U00779237-10.0
Homo sapiens, Enrichr library LINCS L1000 Chem Pert

Set type: genes differentially expressed after treatment with a drug or compound
Resource: https://clue.io/

Up-regulated or higher (71):
ADCYAP1 AGER AGRN ANGPT2 ATP6V0A1 ATXN10 BBIP1 BCL6 BRD4 C1orf56 CA4 CAMK2B CAPN10 CCND2 CFH CLOCK CLU COCH COLGALT2 COPE CYBB CYP1A2 DICER1 DPM2 ELK3
G3BP2 GJB5 HAX1 HNRNPA3 HTT ID4 IDH3G IER3IP1 IGF2R IGFALS IL22RA1 IQCC ITGB4 JUN KDM4A KIF22 KNL1 LAMB4 LHFPL6 LOX LUM MAB21L1 MIA2 NABP2 NPR2
NTRK2 OPRM1 OPRPN PATJ PHC1 PNLIPRP2 PNP PPP2R5D PTMA PTPRC RADX RENBP SHTN1 TAFAZZIN TGFB2 TGFBR2 TGM2 TMEM156 TOX4 TP53AIP1 ZNF512B

Down-regulated or lower (167):
A1CF, ABCD2, ABCF1, ABLIM1, ABO, ACADL, ACAT1, ADAM22, ADAMTSL3, ADCK2, ADCY10, AGK, AGRP, AJAP1, AKAP13, ALDOC, ALKBH1, ANGPTL2, ANKRD10, ANKRD36BP2, ANPEP, ANXA11, ANXA5, AOC4P, APOE,
APOO, AQP3, AQP4, ARG2, ARHGAP25, ARHGAP32, ARHGEF12, ASB1, ASMTL-AS1, ATP2A3, ATP6AP2, ATP6V1D, ATP8B4, ATXN8OS, AUH, B3GALNT1, B4GALT1, BAD, BBS9, BNIP3L, BSPRY, BTG3, C3, CACNA2D1, CALCA,
CALCRL, CALM1, CAT, CBR3, CCN2, CCND3, CCNT2, CCT6B, CD180, CD33, CD3G, CD4, CD6, CD86, CDK11A, CDKN1C, CHD3, CHI3L1, CHIC2, CHTOP, CNIH1, CREBBP, CSF3, CSTB, CTF1,
CTSE, CYLD, CYP27B1, CYP7B1, DAP, DAXX, DDB2, DEPDC5, DHX34, DIAPH3, DLEU1, DLK1, DMAC2L, DNAJA3, DNALI1, DOK5, EEF1D, ERAP1, ESRRA, FBRS, FCER1G, FCGBP, FERMT2, FGF6, FKBP4,
FLNB, FMNL1, FOXC2, FTCD, FZD8, GALNT2, GGA1, GJB1, GNA12, GNPDA1, GOSR1, GUCA1A, HAND2, HEBP1, HEG1, HIF1AN, HLA-C, HLA-E, HROB, HS3ST1, HTATSF1, ICAM3, IPO13, IQGAP1, JADE2,
JMJD6, KAT6A, KIF14, KLF9, KLHL21, KXD1, LIPA, MAP2K5, MNAT1, MROH7, MYL9, NNT, NOTCH1, NREP, NUSAP1, OXA1L, PAK6, PCM1, PHGDH, PLAAT1, PLXNA1, RAB3GAP1, RFC2, RHOV, RPN1,
RXYLT1, SESN1, SLC19A4P, SORBS3, SPAG7, STAT3, STAT5B, TASOR2, TCERG1, TIMP2, TMCO1, TMEM143, TMEM97, TOMM70, USP14, WASHC5, ZNF586
